# Paralogs Eukaryotic Initiation 4A GSE126298 1

Organism: Homo sapiens
Source: Enrichr library RNAseq Automatic GEO Signatures Human
Set type: genes differentially expressed between conditions of a GEO RNA-seq study

Up-regulated or higher (250):
ABCA8, ABHD12, AD000091.3, ADAMTS1, ADM, AGBL5, AL133244.1, ALG1, ANXA1, ANXA2, AP1S2, AP2M1, APBB1, APCDD1, APMAP, APOL2, ARMCX2, ARMCX3, ARMCX6, ATP6V0D1, ATP9A, B3GALNT1, B4GALT7, BASP1, BDNF,
BEX3, CA5B, CCN3, CD99, CDH7, CDIPT, CDK16, CDKN1A, CDKN2B, CDR1, CEMIP2, CENPN, CGA, CHMP1B, CHPF2, CKLF, CLCN7, CLSTN2, CLU, CLVS2, CMTM3, CNIH3, COL12A1, COL4A5, COL4A6,
CPE, CSRP1, CTNNB1, CTSD, CYB561A3, CYB5R1, CYP4X1, CYP4Z1, DAPK3, DCXR, DEF8, DHCR24, DNASE1L1, DSC3, DTNA, DUSP6, EEF1A2, EIF4G1, EPB41L3, EPDR1, ETF1P1, ETV1, ETV5, FHL1, FLNA,
FLYWCH1, FNDC3B, FUNDC1, GATA6, GBA1, GBP2, GLB1L2, GLIPR1, GNG2, GNPTG, GNS, GPM6A, GPRASP3, GPRC5A, GPS2P1, GTPBP6, H3C1, H3C7, HDAC5, HNMT, HRAS, HSPB8, HSPE1P3, IFIT3, IGFBP7,
IKBKGP1, ITIH4, ITM2C, JMJD4, JMJD8, KBTBD11-OT1, KDM6A, KRT10-AS1, L3MBTL4, LAMA3, LAMB2, LAMTOR1, LINC00680, LIPH, LMCD1, LURAP1L, MAGEF1, MAP3K13, MCAM, MCM5, MCOLN3, MECOM, MEIS3, MEST, MFSD1,
MIA-RAB4B, MOXD1, MYL12A, MYL12B, MYL6, NDST4, NDUFC2-KCTD14, NEDD4L, NEFL, NELL2, NEU1, NOMO2, NPTN, NTS, PAM, PARL, PBXIP1, PCDH7, PDE1A, PDGFD, PFN2, PGAP6, PHLDB2, PIGN, PIGQ,
PIK3C3, PKIA, PLAT, PLCH1, PLK2, PNMA6B, PPP2R3B, PPP4R1, PPP6R2, PRSS23, PSMD2, PUDP, RAB32, RAB9A, RAC3, RARB, RBBP8, REPS2, RGL1, RHOB, RIBC1, RIMS1, RMC1, RNASEK-C17orf49, RNF11,
RP1-34B20.21, RP11-1035H13.3, RP11-368J21.3, RP11-603J24.9, RP11-651P23.4, RP5-1099D15.1, RP5-1187M17.10, SALL3, SAMD9, SCARA3, SDSL, SEL1L3, SELENOP, SELENOT, SEMA3C, SIAH2, SIPA1L2, SLC1A2, SLC35B2, SLC38A4, SLC39A3, SLC39A6, SLC44A2, SLC61A1, SLC66A2,
SMPX, SNX17, SOCS2, SPARC, SPATA20, STS, STX3, SURF1, SUSD1, SYDE1, SYTL5, TADA3, TAGLN2, TCEAL7, TCEAL9, TCTA, TES, TFPI2, TIPE3, TK1, TK2, TMEFF2, TMSB15B, TMSB4X, TMUB2,
TNC, TNFRSF12A, TPGS2, TPM4, TRIOBP, TRPC4, TUBB6, TWSG1, TYMS, UCHL1, ULK2, USP9X, VPS18, VPS8, VPS9D1, WASHC5, WDR24, WDR45, XXBAC-BPG246D15.9, YEATS2, ZBED1, ZFX, ZNF236, ZNF407, ZNF738

Down-regulated or lower (249):
AC024560.3 ACAP2 ACSM3 ADAMTS10 ADAT2 ADGRL1 AL589743.1 ALDH1L2 AMOT ANKRD10 AP000936.1 ARGLU1 ATP13A3 ATP1A3 B3GALT1 BIVM BLOC1S5-TXNDC5 BNC1 BORA BST2 C2CD2 CA2 CALML4 CCDC50 CD226
CDH3 CEBPE CEP19 CLDN1 CLK1 COL25A1 COL2A1 COL5A2 COX6CP6 CTC-273B12.7 CUL4A CXXC4 CYP7B1 DGKH DIS3 DLG1 DRC9 DUSP9 DUXAP9 DYNLT2B DZIP1 ECHDC3 EIF3A EIF4A2 EN2
EPHA5 EPHA6 EPHA8 FABP5 FABP5P7 FAM81A FBXO32 FBXO45 FGF12 FGFR3 FHAD1 FOXO1 FSCN1 FTH1P15 FYTTD1 GAL GALNT13 GARIN5A GGT1 GK GLA GLS2 GOLGA6L17P GPC6 GPR180
GPR63 GRIK3 GSAP GSTP1 GTF2F2 GUCY1B2 H2BC10 HES1 HHIP HMSD HOXC11 HS6ST3 HSP90AB2P HSPA1A HSPA1B HSPE1P4 HSPG2 IFI16 IFI30 IFITM1 IL1RAP INA ING1 IPO5 IPO7
IRF8 IRS4 KBTBD6 KCND2 KCNG1 KCNJ12 KCTD12 KPNA3 LCP1 LMLN LPAR3 LPP LRATD2 LRCH3 LRRN1 LSG1 LUC7L3 LYRM7 MATK MB21D2 MCTP2 MED4 MELTF MGAT3 MIR9-1HG
MRPS31 MYC MYOM2 MZT1 NAA16 NALCN NAP1L1P1 NBEAP3 NBN NCBP2 NCBP2AS2 NDRG1 NEBL NEK3 NUDT15 NUFIP1 OPA1 OSGIN2 OSTN P2RX5 PABPC4L PAK2 PAQR5 PCDH19 PCDH20
PCYT1A PIGX PLAAT1 POLR3G POU4F1 PPP1R2 PRAME PROK2 PRPS2 PRXL2A PTCHD1 PTGFR PTGR1 RBM26 RFC4 RFXAP RGMA RGS17 RNF168 RP11-146E13.5 RP11-255H23.2 RP11-313J2.1 RP11-761N21.2 RP11-886H22.1 RP6-24A23.6
RPL35A RPL39L RPP25 RPRM RSRC2 RSRP1 RUBCN RYR2 SAT1 SCARA5 SCIN SCML1 SDHAP2 SENP5 SFRP1 SFRP2 SH2D4A SHANK3 SHISA2 SIK1 SLC16A7 SLC1A3 SLC4A7 SLC6A15 SLC6A6
SMAD9 SNAPC3 SNRNP48 SNRPF ST3GAL1 ST6GAL1 SUGT1 TAF1D TAP2 TBC1D4 TENM1 TFRC THNSL2 TMEM44 TNK2 TOP1MT TPP2 TRIM13 TRIM47 TSC22D3 TSPO TSPYL2 TUSC1 UBE2V2 UBXN7
UFM1 UNC5B UTP14C VEGFC WDR53 XXYLT1 ZCCHC12 ZIC5 ZNF100 ZNF22 ZNF257 ZNF28 ZNF354C ZNF37BP ZNF486 ZNF492 ZNF506 ZNF525 ZNF577 ZNF600 ZNF730 ZNF813 ZNF850 ZNF90

Study: GSE126298
